VNN3P
Homo sapiens, Harmonizome dataset LINCS L1000 CMAP CRISPR Knockout Consensus Signatures

vanin 3, pseudogene (NCBI Entrez Gene Database, 55350)

Link: https://ncbi.nlm.nih.gov/gene/55350
Set type: gene perturbation
Association: gene-gene associations by differential expression of gene A following perturbation of gene B
Measurement: gene expression by L1000 assay

Increased expression (250):
PTK2, CADM1, GNAS, PFN2, GPC3, P2RY14, TOX, POLG2, ANO10, RTN1, SPATS2L, ASPH, ID1, RGS5, SERPINA3, SIRT3, CCNG1, SFRP1, S100A10, MECOM, ADK, OCRL, ID3, UBE2E3, AK4,
MRPS16, EIF3H, SLC35G2, AP1S2, CTSC, RNF130, IGF2BP3, LRRC17, FRY, HLA-DPA1, STK17A, ERAP2, PITPNC1, MXRA7, VAMP5, TSPAN8, REEP1, PTDSS1, RRAS2, EIF2S2, EGR3, DDOST, PROM1, KRT18, NHS,
PDE3B, BEX1, GRK5, GABRP, PCLAF, TM9SF3, MYL6B, IMPDH2, CD200, PUF60, CXCL9, CCNB1, HSPA8, SERPINA1, SST, CXCL10, GEMIN2, NSA2, NPM1, FABP7, IMPA1, MAP2K6, CPVL, UCHL1, CD48,
CYC1, CMAHP, ALDH1A1, IL2RB, COL21A1, PGC, LAPTM4B, EGR2, UBE2S, SNRPB, RMDN1, EIF3F, WFDC2, GET3, CD2, COL9A3, GPR88, DUSP2, IL13RA2, NAP1L1, PGAM1, ADCY3, CST3, RAB32, ATP8A1,
QKI, FZD2, SYT11, TAC1, AIM2, FGL2, AURKB, PLAT, RPS14P3, SNX24, L1CAM, LTA4H, FAM216A, OXSM, MUC16, ADSL, RCN2, ASNS, PEG3, HTR2B, MRPL19, CHI3L2, PIK3CD, IFRD2, ARHGAP15,
PIGP, PDE10A, DCPS, RBM3, CHAC1, CDC123, CRABP1, MEOX2, MIA, PTP4A3, ZNF7, SLC39A4, PLS3, SLC25A3, HOXB7, FZD6, IRF8, ABCC4, LGALS1, ODAM, BOP1, VPS72, CLEC2D, MS4A6A, PADI2,
CD8A, OXTR, CAPN6, CCL4, MCTP1, KLF5, SNX11, VWF, CCR5, GZMB, ME2, SYBU, AHCY, H2AC6, CEP170, APOBEC3B, CCNB1IP1, ATP5F1C, BAD, IL1RAP, EFEMP1, SOX11, ESD, DNAJC24, PNMA2,
FEZ2, CHMP2B, MRPS27, HOXB6, OGN, COQ2, PTGER3, SNAP23, RGS10, TCEAL9, TUBA1A, MPHOSPH6, ECI2, CD302, NETO2, CARD8, SHTN1, CCT4, PSMD10, PRKCA, GPR65, GALNT6, WDR41, IL17RB, IFITM3,
PRMT1, DHRS2, MCTS1, SMYD2, TLR7, BMP2, ADISSP, GDI2, STK3, LAIR2, ERGIC3, GPR183, RAB20, FHL1, C8orf33, PHB2, IDO1, SYNGR3, HACD1, GSTM3, SGPP1, DNASE2, LMO2, MET, NUDT21,
MPZL2, EVI2A, HIGD1A, IL27RA, SNX10, VAMP7, TMEM187, EEF1D, CHEK2, FXYD6, HEY1, SV2C, DCP2, PLEKHF2, EIF3E, PRKAG1, RNASET2, GCFC2, RHOA, YIPF5, ERGIC2, GOT1, SNUPN, GPR171, TNNC1

Decreased expression (249):
GLOD4, MAP7, S100A8, S100A9, AQP3, GJA1, CEACAM6, MT1X, TPD52L1, PERP, PRG2, CA12, IPO13, S100P, ELANE, TARP, CASP10, RND3, MT1M, CD38, USP7, S100A12, NFATC3, PRPF8, AEBP1,
CTSD, TMEM158, LYPD3, SERPINE2, HOPX, CASP2, FGFR3, MAP3K5, QPCT, LEF1, SLC1A1, RAB8A, SCGB2A2, DPEP1, DEFA4, ALOX5, TFF1, CLC, CHI3L1, SLC35D1, GREM1, CXCL14, PYCARD, TPSAB1, ZDHHC11,
EIF5A, ATP2A3, LCN2, HSD17B6, AZGP1, SLC30A1, GPNMB, TACSTD2, AZU1, NEFH, TIMP3, VAV3, SLC39A8, MSMB, CSRP2, TNFAIP6, TDO2, MX1, HTRA1, KRT15, CLCA2, CPT1A, TMEM45A, KAZN, BGN,
ACADVL, STK38, DUSP5, SAFB2, HBB, DNMT3A, SPOCK1, MYB, MTCL1, NXN, VEGFA, TRIM29, PIK3CA, GADD45A, PRTN3, IRS1, CRISP3, MFHAS1, VSNL1, TRIB2, MT1G, PTP4A1, ALOX5AP, MZB1, RNASE2,
QDPR, GAPDH, GSE1, PTK2B, SULF1, PPL, TMPRSS2, CST6, HOXC6, RAB25, PILRB, LRRC15, YWHAE, HBD, ESR1, BBOX1, SERPINB5, CTSZ, FSCN1, ADIRF, CALML3, ADM, RRAGC, KIAA0930, CLGN,
TES, BTG1, DNAJA3, TSPO, PIM1, SCGB1D2, MMP3, SPRR1B, GEMIN4, S100A7, ECM1, ARNT2, SPINT1, CD44, TPD52, GATAD2A, KRT20, OLFM4, CUL4A, MINK1, EZR, CTSA, NEBL, CFD, TBC1D9,
AHNAK, SPON2, COL10A1, PSMB6, MT1H, CTSG, MT1E, S100A14, NPAS2, REX1BD, ST6GALNAC5, CAMP, COMT, HEPH, CEL, DOCK9, HSPA9, MGLL, IL7R, PDXDC1, SDC1, UBE2G1, TMEM248, IFI6, PPP1R3C,
BHLHE41, NDRG1, ZZEF1, FCN3, PRPF3, MRM3, HERC6, BAG1, IGLL1, DSC2, NTRK2, EIF6, PXDN, SH3YL1, S100A11, EXPH5, KCNS3, MT1F, IGFBP5, NMRK1, INHBA, CEACAM5, PKP1, KRT23, NDNF,
ARHGEF12, MAF, SPRR1A, COL11A1, RRN3, GRB7, MAFB, UBAP2, MAGEA3, ESRP1, EPX, NTS, PITPNA, SERINC5, LSG1, BAZ1B, ARID1A, CSTA, SCUBE2, RNF40, ADCY9, H2BC5, VAMP2, SCPEP1, SMG7,
KDM3B, BICD2, SSBP3, MRFAP1L1, PSD3, HK2, CRYAB, PDGFC, SEC62, DSP, EPHB6, DPYSL3, COL6A3, NCOR1, RNASE3, PLA2G4A, SDC3, TUBA4A, GUCY2C, ANAPC2, ENAH, UBA1, CLUH, KLK3
